CPC014 HEPG2 6H-BRD-K91701654-10.0
Homo sapiens, Enrichr library LINCS L1000 Chem Pert

Set type: genes differentially expressed after treatment with a drug or compound
Resource: https://clue.io/

Up-regulated or higher (29):
NPR2, LOXL1, APBB2, PLP2, FLT1, PTK2B, ALDH6A1, SMYD3, CEP135, IL6ST, ABCA1, BNC2, C6orf62, AURKA, ATG9A, P4HTM, ATXN10, SLC25A46, ATF7IP, ABAT, USP14, PPCDC, MISP, TIPARP, PSMD9,
HADHA, PHKB, ELOC, ABCD3

Down-regulated or lower (64):
ADI1 AKR1A1 ALDOB ALG12 APC2 ARHGAP19 ASPH ATP2A3 BMP15 CA4 CARMIL1 CD68 CDV3 CLCNKB CPNE6 CREG1 DKK3 DLEC1 DR1 DRAP1 EED EPS8 FAM149B1 FAM234B GGCX
GID8 GM2A GNG5 HDAC6 HUNK HUS1 ICAM2 IMPG1 ITGB3 KAT7 KAZN KHDRBS1 KHDRBS3 KIF17 LDLRAP1 LHFPL6 LINC01565 MAP1LC3B MRPL15 MSH6 NCK2 NPBWR2 NR2F6 NRSN2 NRTN
OR10J1 PMP22 PRPF18 PRY ST3GAL6 TM4SF1 TNPO2 XK ZNF783 ZNF79 ZNF862 ZNHIT2 ZNHIT3 ZNHIT6
